Set: BRD-K88378636_withaferin-a_MCF7_24_h_1.11_um
Species: Homo sapiens
Database: Harmonizome dataset LINCS L1000 CMAP Signatures of Differentially Expressed Genes for Small Molecules
Set type: small molecule perturbation
Association: gene-small molecule associations by differential expression of gene following small molecule perturbation
Measurement: gene expression by L1000 assay

Increased expression (117):
1060P11.3, ABCB6, ABCC3, ABHD4, ADM, AKAP8L, AKR1B1, AKR1B10, AKR1C1, AKR1C2, ASNS, ATP6V1D, AXL, BIN1, CAPN2, CBR3, CCL5, CCN2, CD163, CFD, CHAC1, CREB3L2, CTSZ, CXCL13, DKK1,
DNAJB2, DUSP1, DUSP3, EDEM1, EIF1AY, ELL2, EMC3, EPAS1, ETV5, F13A1, FCGR1BP, FKBP11, FOSL1, G6PD, GADD45A, GATA6, GCLM, GDF15, GPX2, GPX3, GREM1, GSDME, GZMA, HBEGF, HMOX1,
HSPA6, HTATIP2, IDS, IFRD1, IGHM, IGKV1-5, IL1R2, JMJD6, KCNJ16, KDM3A, KRT6A, MAGEA3, MAGEA6, MAP1B, MAP1LC3B, ME1, MIR22HG, MLLT11, MS4A6A, MT1F, MT1G, MT1H, MT1HL1, MT1M, MT1X,
MT2A, MUC5B, MXRA7, NIBAN1, NPC1, NQO1, NR0B1, NRG1, P3H2, P4HA2, PDZK1IP1, PHGDH, PIR, POPDC3, PTGS2, PTX3, RBKS, RCAN1, RIOK3, RIT1, RND3, S100P, SDC4, SEL1L3, SERTAD2,
SFN, SLC2A1, SLC6A8, SLC7A11, SLC7A7, SPOCK1, SPP1, SQSTM1, STIMATE, STK17A, TGFBI, TUBA4A, TUBB2A, TXNRD1, UPP1, VAT1, VEGFA

Decreased expression (119):
COL3A1, LRIG1, CRTAP, TMT1A, SMAD1, VTCN1, TPBG, SPON1, NR2F1, PSIP1, CYB5A, RFC3, CCNF, CDK1, PER3, SCGB2A1, SORL1, NR2F2, WFDC2, MCAM, IARS2, RFX5, LOXL1, GSN, GPER1,
CD200, LUM, MAD2L1, NAT1, TBC1D9, DCN, RRM2, SLC37A4, PPAT, CYP4B1, GINS1, CEACAM1, SERPINA1, SYT1, ESR1, ARHGDIB, LOC100505650, MREG, TYMS, MCM6, RAB25, BACE2, TCFL5, GPNMB, GBP1,
RAI2, TYRP1, SELENOP, ACTA2, GSTM3, GUCY1A1, CD24, DNAJC12, TF, STMN1, CRABP2, HLA-DQA1, POLE2, MCM2, AKR7A2, CENPU, MARCKSL1, LRRC17, PAICS, SCUBE2, TFRC, IFITM1, GJA1, EDNRA, ARMCX2,
ALDH7A1, TRMT5, CDKN2A, UBE2C, C2CD5, IL1R1, IGFBP4, SPARCL1, PDCD4, ISOC1, RNF130, MAPK13, DPYD, ITM2A, LGALS3, NREP, PDZRN3, ARG1, SCGB1D2, MGP, COL6A3, SPDEF, CCNA2, SLC5A6, IFITM2,
MYB, CDKN2C, PLS1, SNRPE, GLUL, COL1A2, PCLAF, NHERF1, TMPO, ERBB3, DMD, TIAM1, LMNB1, EVL, IFITM3, EREG, TOP2A, OGN, ADD3
